Organism: Homo sapiens
Source: Harmonizome dataset Carcinogenome Chemical Perturbation Carcinogenicity Signatures
Set type: small molecule perturbation
Association: gene-small molecule perturbation associations by differential expression of gene following small molecule perturbation
Measurement: gene expression by L1000 assay

Increased expression (1000):
PLA2G15, CCND3, GALNS, ABHD6, KEAP1, UBQLN2, VGLL4, P4HTM, HERC3, MUC1, WIF1, NAGK, ARL4D, CYP39A1, SHFL, CNPY4, GPR162, PHYHIP, ZFP36, PTP4A3, TCF20, H2BC21, NCAM2, MUC3B, APBB1,
CXCR4, RNF43, GRN, PRUNE2, SQSTM1, CELF3, ZMIZ2, STXBP5L, NISCH, MTCH1, ZBTB22, TET3, LRP10, SAP130, BMP4, WRNIP1, ZNF205, CYP11B2, HCFC1, TRPM2, CFAP69, KDM4C, CCNA1, CCDC71, SNAP91,
WASHC5, IL4R, HLA-DOB, RAP1GAP, STON1-GTF2A1L, ZNF506, SHC2, DNAH7, FABP2, SLC17A2, PHF1, PLCB3, DENND4A, MYCT1, ZNF813, GABRB3, ADAM21, ADAM2, VPS37C, COLEC10, FBLN2, ABCB9, GOLGA6B, TRAPPC14, PGLYRP4,
SLC8A2, MICAL3, RGL2, LZTS3, LOC102723713, RBM4B, PSKH1, GPR63, SLC35E2B, UPK1A, SLC39A2, MAP3K8, KIAA1614, ADAM30, HAND2, BAG6, BCL9, PLA2R1, ELAVL3, NEO1, GUSB, ARHGEF9, AMT, RPAP2, CALCOCO1,
ZNF175, CIC, IL20RA, ZNRF2, TSPOAP1, MYO16, PRH1-TAS2R14, SYP, ARID3B, CDKN2D, G6PC1, ZNF250, ARID3A, KCNV1, CFB, ADGRD2, ONECUT1, TMC5, PPP1R9A, PCP4, UNC13A, ATP6V1G2, TBC1D30, EPB41L5, GIT1,
SLC5A1, AP5Z1, PICK1, BBC3, NOP53, ZNF331, SLC6A16, RBM15B, LUC7L, GLI2, GSE1, ZC4H2, BEAN1, GDAP2, BICRA, KCNK10, SPATA17, ZNF423, PIP5K1C, MMP15, ELF3, FSHB, CTNNA2, CYP4F3, CLCN6,
RNLS, AP1G2, CNPY3, RASA4B, BICRAL, GTPBP2, TRIM66, STYK1, ETV7, PPFIA4, TRIM49D2, MMP27, UNC5C, CADM3, ADH1A, PDE1B, REC8, CEBPE, ZNF816, ZNF514, TTC38, SAMSN1, ZIC3, SARM1, OR1G1,
SLC30A4, RBM41, HERC2, NFKBIE, DOCK3, NXF3, HINFP, GPRIN2, FARP2, BCL11A, CBX6, BCL2L14, PFKL, NMBR, DUSP8, NFKBIL1, TFAP4, ZFAND3, NAV2, ADGRL1, INSM1, ASXL3, VPS33A, FUZ, TRIM49B,
ALDH8A1, RRAGB, OTOR, HRH4, NHLH1, SUGP1, ACVR2A, ZBTB44, SPON2, ZNG1A, PKD1, NDRG4, ACADSB, PPP1R13B, PLGLB2, TMEM8B, CHST4, EPB41L1, CPLX3, IMPG2, FGFR4, ATG16L1, NRXN3, ARHGAP9, TPPP,
KCND1, TSHB, LRRC8B, FAM131B, KCNK5, PLA2G4C, MOCS1, SRRM2, CYP3A7-CYP3A51P, DNAH17, FAM110A, BRSK2, GRIN2A, WDR13, MAGEL2, DCC, TSTD1, TRPV6, SCN9A, ROM1, KCTD17, PROZ, MPPED1, RRH, TBX19,
FCGBP, ALAS1, B3GAT1, TMEM158, BCOR, TEAD3, VCY1B, AIPL1, RAPGEF1, TTC21B, NYX, CNTNAP3B, MPST, LRRTM2, MYD88, ZNF157, ZNF507, SIX6, SLC2A6, CPSF4, CRIPTO3, CEP72, SAMD14, NALF2, ANKRD34C,
NEUROD1, CBX7, CCNJL, H2AC7, DAGLA, PYHIN1, H1-0, FAM117A, RASAL1, SLC1A6, MORN1, ADCYAP1R1, FRY, KIR3DL3, ADGRF1, CYB5R5, IQSEC2, GRM6, KIAA0319, KCTD2, KIAA0930, GTPBP10, FGF12, RHBDF1, CA5A,
IFIH1, PPFIA3, POU4F2, MCF2L2, PPP1R17, ZNF345, HBP1, LOC124907012, GAN, ULK1, ADAM23, ZCCHC2, WDTC1, HSPA2, TMEM143, CYP4F12, MAN2C1, TRIM11, KLHDC3, RAG1, SEC31B, UNC93A, NID1, DNASE2B, ATG2A,
ACVR2B, MADD, HHIPL2, CES3, PLEK, PNLIPRP2, ELMO2, PPP6R2, CRYGB, S1PR2, TLN2, ROBO4, TBX4, ATP6V0D1, KIR3DL2, GRAMD1C, GRM8, NHERF4, FAM13B, GTF2IRD2B, SIGLEC6, KLF11, GABRA4, ARRB1, KCTD5,
MMRN1, SALL2, NEUROD6, WHR1, DCAF13, COLQ, IRF7, ZNF234, TAS2R8, APOL2, NPHP4, NBEA, VWA5A, CLDN8, TSGA10, CUL7, CNGA1, HTR6, MSI1, FLT4, ACAD10, DDAH2, LRRK1, PTPRS, NR1H2,
ZSWIM8, GGA1, JADE3, ZFPM2, IFNW1, NUDT11, SLC22A13, CDH20, HUNK, BCO1, POU2F3, MAPK8IP2, CIITA, IFNA16, IRF9, WNT11, NFASC, TAPBP, BTN2A2, TAS2R10, CLEC5A, CEP41, EXOC6B, SLC22A17, SLC2A14,
LGALS12, KCTD14, ZPBP, CERS4, BSN, ELMO1, CD160, PPIB, OSGIN1, MAGED4B, KIAA0408, BCORL1, CLCN4, TAS2R9, SLC28A3, ZNF107, AP1G1, ZNF248, STON1, EHMT2, IFNA10, VAT1, TMEM223, RHEX, ODAD2,
BAHD1, EFNA4, LIMD1, RPRM, RTL8C, GPR45, NAA40, SLCO4C1, FOXE1, PGPEP1, KIR3DL1, DGKB, ADH6, DDO, SLC18A3, GPR25, KRT12, ITGA2B, ANKRD10, CBY1, CCL15, GFM1, TRMT9B, DACH1, LARGE1,
HOXA2, ABL1, ZNF529, DNAI4, SORCS3, CDH9, CAMTA1, CCDC177, KCNJ9, SEMA6D, APOL1, ST18, SPTLC3, MFHAS1, EFS, UGT2B4, NABP1, PCDHA3, CETN1, SLC24A4, RNF122, ARAP1, CNNM4, NAP1L3, ANXA9,
PCCA, TAAR2, HECTD4, MGAT4C, SIK2, TAF1C, SLC5A6, ART4, ZNF629, VPS50, LGMN, IFT27, SLC18A1, PQBP1, CLEC4M, CDK19, CYP24A1, FBXO31, ASCL3, NAGLU, EN2, ZMYM2, NRBP1, WIPF2, PIK3R5,
ZNF835, ARL4C, SCN3A, GPATCH2L, KIAA1549L, RANBP10, SLC38A4, AKAP5, KRT83, MINDY1, CCDC169-SOHLH2, TNFRSF13B, RHAG, TPO, NME8, IFNA7, RIMS3, DDX43, FUT5, PRSS16, NR6A1, SOX30, KLRF1, SCARF1, PRR13,
PPP2R2B, HMX1, N4BP2L1, GDAP1L1, APOBR, CCDC106, SPSB3, CARD9, ZNF701, TJAP1, HSD17B3, HDAC6, VPS9D1, ZNF646, SULT2A1, CEP164, FLOT1, PDE5A, MOGAT3, GRM5, FGR, PNKP, UPK3A, GIPC2, NOX1,
CTAGE1, MED9, ANKRD44, SYNE3, SLC2A2, TBC1D17, STK38, IQSEC1, ZBED4, MMAB, ARHGAP22, GNAT2, FGL1, CLSTN3, TDRD1, ZNF432, EIF2B4, BMX, HTR3B, PTGDR2, LRIG2, PAOX, MOSPD3, RAB15, SSTR2,
CACFD1, SRCAP, KRT20, PLXNB1, MX1, SLC25A38, TCF15, SLC15A3, PTPRN, EXO5, KLK1, PLXNB2, GIPR, ACRV1, DHX16, ARHGEF7, OVGP1, RAB4B, GOLGA8F, DPP6, FKBPL, ARID5A, GNRHR, PCDH1, PARD6A,
AMOT, EMC10, APOA4, DMWD, ZFC3H1, THRB, RRBP1, SLC67A2, CHD6, EMSY, SPACA1, RBMY1J, OR10H3, ATXN2L, TRIM31, MAGEB3, DGKI, SLC9A5, RAB26, L3MBTL1, MAPK7, GABRA6, SOX10, CD101, RORC,
MEGF8, NCKIPSD, CALCB, IKZF1, GHRHR, YPEL1, INHBC, SCN8A, OR2B2, TRAPPC10, STIM1, GSTA3, CARD14, ACTL8, PAH, LY6G6F-LY6G6D, GAGE1, TAC3, AGPAT4, ACSL5, SCAP, SRC, A4GALT, GPRASP1, SHPK,
VAV1, KCNA1, KIR2DS4, IFNA5, TAS2R13, LZTR1, AP1M2, PHAF1, MINAR1, CPLX2, ITGB3, ALX3, TREH, JUN, NALF1, SEMA6B, LPA, MAP3K20, PBX2, GCNT4, CNOT1, SLC34A1, SLC17A7, KCNA10, SERPING1,
SERGEF, PSMB9, DIAPH3, IFNAR1, RSAD2, CNKSR2, CRAT, NKTR, AP3B2, FKBP6, ZNF613, CD5L, ABCG4, NOX4, KIF13A, PLCH2, DNAJC22, GHR, SDK2, ETV6, CFAP43, EFNA3, RANBP3, PEX6, HERC6,
ADAMTS7, GP5, CLCN7, PACSIN1, EFNA1, BRD9, RIC3, CLCN1, TRO, GPATCH3, RAB6B, ANKS1B, VPS39, SHANK2, RTN3, SNX15, CCDC181, MAU2, GNAT1, JUP, HDAC4, ARVCF, SLC26A4, MROH9, CHD9NB,
SEPTIN5, PLEKHO2, GPR85, TSPYL2, LDAF1, ZMIZ1, CFAP410, NFAT5, IKZF2, SLC6A1, TRPC4, TXK, POLM, KIF3C, GML, NAXE, DMXL2, CRMP1, SBSPON, LECT2, RTL8A, CACNA1D, NNAT, ZNF254, IMPG1,
ITIH1, MIMS2, DENND2B, ELAVL2, IL25, ABI3BP, GABRG3, HAO1, CRB1, MAPKBP1, BPNT1, SIGLEC5, ARMCX4, SPIN2A, MARCHF2, TRIM52, KNL1, VPS16, ZFP91, ZNF212, GFOD1, NMNAT2, MYO3A, SGPP2, KMO,
FBXO46, CACNA1C, SPATA6L, N4BP1, AMH, RPA4, ADAP1, ADGRL3, SREBF2, ZFR2, KCNH2, GATAD2A, EPHB1, HESX1, GPLD1, EEF1AKMT4-ECE2, ARID5B, DNAJB5, RGSL1, CDR2L, HNF4G, UGT2B10, EPX, SEMG2, USP9Y,
ST7L, AGAP1, CDK3, EXD3, CDK8, SLC13A1, FUT1, TSBP1, ADAM22, MYO1F, PCBP3, KLRD1, PHF21A, TCP11, LOC124903372, TGFB3, PLAG1, ZNF154, OR3A3, MAGEB4, B3GALT1, ATG4B, NBPF3, CCN6, FGD2,
GH2, RALYL, CAB39L, PF4V1, KCNJ6, ABCA3, LHB, SENP7, ADCYAP1, HGSNAT, TRIM33, KIF21B, WIPI1, CBLN1, ZNF75D, ERMAP, SAYSD1, ERN1, SERPINA10, KHK, HOXC5, ZNF93, CCDC121, PLA2G4B, ZNF667,
GNG3, CHRNE, CDC25A, CRCP, KRT19, AGTR2, DEPDC5, IP6K1, SLC30A10, AKAP4, OBP2A, OR12D3, FGF14, POU1F1, TNFRSF11A, FABP1, USB1, PLEKHA4, DNM2, CDH22, SLC25A30, CYP17A1, OR7E24, VTCN1, TAS2R16,
POM121, SNPH, RAD21L1, PON1, DOP1B, MCTP1, TULP2, PURG, MAGIX, DDR1, TLL2, APLP1, CCDC144A, ACSL6, SLC12A7, SAPCD1, PRKACG, BRWD1, PRDM9, FLNC, CEACAM4, EPPIN, COL19A1, ADAMTS6, APMAP,
MTHFSD, SEMA7A, SPICE1, ST8SIA3, KCNMB4, KIR2DS2, MTSS2, TMOD2, SYN2, GUCY1A2, MYRIP, PTGFR, CYP26A1, SLC2A3, SLC30A3, VPS11, NDUFAF5, KALRN, ZNF549, KREMEN2, KLRC3, MC5R, CYRIA, DDX25, ZNF682,
ZSCAN9, CNNM1, RNF128, CLIP3, PCDHGA11, TMPRSS5, FCN2, PTPRF, SEMG1, MUC13, BRS3, MAP3K11, DPEP1, KDM4B, CFHR5, NPRL2, LRAT, CCR9, CAMKV, SLC1A7, MYEF2, SULT4A1, ANKMY1, ARMCX5-GPRASP2, FCER1G,
TRPM4, MSRA, KCNJ5, AVIL, PKDREJ, CST1, ZNF219, MPP2, RARG, OR1E1, CFAP73, OSBP, NCR1, PRR36, MYH15, BTBD8, ATOH1, ITGA1, SH3GL2, HRK, VPS52, HTN3, PPEF2, SETBP1, GNGT2,
AFM, GPR19, PLEKHS1, TAF5L, GPR132, NAA16, DCTN1, MAP3K12, TRIM36, TSHZ2, TRPV5, YOD1, CNTN5, AIFM2, TENM1, IL7, RAVER2, CABP5, TMEM151B, BEGAIN, OTUB1, DLGAP2, MEAK7, GAK, LRCH1

Decreased expression (1000):
PCNA MSMO1 SLC35F2 KIF14 HEATR1 RUVBL1 MT2A WDR12 HSP90AA1 ANXA3 LDHB ASCC3 ZBTB35 CDK7 LYRM2 ABCE1 SLC25A46 CDC20 ANXA7 UQCRC2 SDHB ISOC1 IMPA1 KRT14 CCNA2
IARS2 PEX2 PSMD10 SMYD2 CSE1L MTIF2 HDAC2 PRELID3B CD320 DCK RPS5 YTHDF1 CEBPZ SUMF2 LANCL2 WDR43 CYCS CCT6A RGS2 IARS1 PRMT5 ADH5 SNRPE MRPL3 CCT8
CCDC59 HSPD1 IGFBP7 SLC25A32 FASTKD3 NUP37 CCT4 AKT1 BFAR SRMS ADPRM EPRS1 PIGH SLIRP PCMT1 TIMM9 CREG1 PFAS PLK1 RTRAF MTHFD2 ELOVL6 PSMD8 NDC1 TRIAP1
TUBA1B NMD3 TMEM33 TUBA1C ITGAE CLPB MRPL42 SSBP1 PPID FAM216A TTK POLE2 LARP7 TARS1 MAD2L1 EIF3I HACD3 MRPS35 PRMT3 G3BP1 MRPL19 MOCS2 MELK DTL UTP11
HSPE1 NLRP2B ADO TMEM267 C1QBP CD58 PDCD5 CDC123 NPM1 ADI1 MYC CRK FSTL3 MRPS2 ACTR6 CNIH1 FKBP14 TSPAN3 CAB39 ANAPC10 MIS18A ECHDC1 GPN3 PPP2R3C MRPS7
INTS13 ASDURF ALG3 TASOR2 DHTKD1 FXN NUP43 AK6 FKBP3 ZNF106 SPDL1 CDKN3 LBR ADRB2 NDUFB3 RHOG UBXN8 RNASE7 RAB4A CISD1 OGFOD1 USP21 PSMA3 ACTG1 COG7
TNIP1 EAPP ATP5PO VRK1 SERPINE2 NDUFAF1 DEXI XPOT EXOSC9 MBIP TACC3 UCK2 PRDX4 NOC3L STOM LGR4 OXSM TIMM13 CCT3 MIS12 POLR2I PAICS COPS4 DECR1 OXCT1
RPL27A ASPM PBK COQ3 AIMP1 CRTAP STOML2 ACTR10 SRP72 MCC CEBPG ZBTB11 TOP2A TIGAR CCNB2 GTF2H5 MAK16 HACD2 NDUFS4 MRPS33 DLGAP5 RPA3 PSMA4 PMPCA ZMAT3
ZNF146 NEK7 TMEM185B PCMTD2 TRMT11 SNRPD2 CENPU ENOPH1 GTF3C4 ADGRE5 MCUR1 MTERF3 TIPIN NSA2 MED17 VBP1 RPL18 BZW1 PTGES3 TFB2M SACM1L ANXA2 MRTO4 TAF1D CSK
SIGMAR1 SIX1 PARP2 POLR2K DONSON CSTF1 CCNG1 INTS12 HDDC2 PTDSS1 RAN UTP20 NUBPL CRYZ DUSP14 RMDN1 CAV2 TIMM23 HSPA4L PPP1R8 NCOA4 ZDHHC6 VOPP1 LDHD PSMB7
PCDHB11 CLOCK HIGD1A NDUFAF4 NDUFA8 EXO1 THAP1 WDR18 MRPL39 SPOP MRPS15 METTL9 HSD17B7 YME1L1 HPRT1 ARMC1 MTHFD1 AIMP2 DDX10 B2M TMX1 SKIC3 PABPC1 NUSAP1 ANP32E
SEC23A KCTD3 ENTR1 ATP5F1C PSMC4 PHB1 UBC TRIP13 COQ2 EGFR LANCL1 RBFA PTGES PCBD1 SNRPB2 SNX24 DENR RPS15A STMN1 UCHL5 EFEMP1 ELL2 NIPSNAP2 KLF7 SRSF3
RIOK2 CDC45 HNRNPA2B1 SERBP1 LAGE3 RPL39 MICA ATP5PF KANSL1 IPO7 SMC4 SLC39A6 NDUFB6 UQCRFS1 PSMG1 HMGB2 FN1 SAR1B TAF12 EIF2S1 EBNA1BP2 FHL2 PIGP HADH CAPRIN1
TTC1 SPTLC1 NOL11 GZMK FPGS MYZAP GIN1 YIPF5 S100A2 RAMP3 DDX54 MRPL12 RPS27A DEPDC1 GNG10 KIF18A SPPL2A STAMBP GET1 USP1 LINC02762 TMSB4X RIOX2 ACSL1 ANXA5
RRS1 TUBB6 COPS5 RDH11 RPL36 EMC6 GGH IKZF5 GRSF1 TXNDC9 CNRIP1 NAE1 RBMX COMMD10 RDX UBE2N RPL6 SRRD RRM1 NLE1 GINS2 CACYBP SET LAPTM4B NDUFS7
CRLF3 USP13 GNAI1 MUL1 ECD MRPL17 SLC31A2 SLC35A5 CTNNAL1 PPP2CA CBX3 MCM10 TUBGCP4 HAX1 PRPS2 GEMIN2 TRAPPC8 AP5S1 UCKL1 HSPA5 POLA2 RAI1 YARS2 DCLRE1C PDS5A
UBE2D3 POTEF PLIN3 CBFB SUB1 UBE2C NOLC1 NOL8 NR3C1 OSBPL9 COX6B1 SRPRB MPHOSPH10 SNAPC1 KDSR TMEM168 MCM6 BCLAF1 MRPS16 HNRNPF UBA2 NSMAF ANP32B FXYD5 RPL18A
COMMD1 HMMR MRPL58 UBE2NL URI1 CCT5 MPV17L-BMERB1 KRR1 ASB7 BTBD1 CGGBP1 TMCO1 COA4 COL17A1 PRC1 CDCA4 GUF1 SEMA3A DPY19L4 FOSL1 XPO1 LSM1 RPP30 PFDN1 PSMC6
PMF1-BGLAP ARPC3 MDH1 TDP1 ARPP19 LRPPRC TAB2 AGPAT5 TEFM RPL36AL LSM6 DIMT1 IL18 BLMH PIK3R4 RBBP8 IBTK HSPBP1 BCAR3 MTMR2 PWP1 SNRPD3 LSM3 DARS2 MRPL15
RPS29 ATP5PD MTDH METTL8 REEP5 TOM1L1 H2AZ1 PSMC1 RSU1 MDFIC PEF1 XRCC5 PAK1IP1 RPS7 PRPF4 ALDH1A3 APOO ESF1 NETO2 COMMD9 SLC41A3 ATG3 FJX1 PTS PPARG
MPC1 CNBP SNRPF SMG8 RPLP1 CNOT7 ELOA NABP2 LSM7 ASAP1 ETFB EIF4EBP1 SGCB RACGAP1 GNPAT ATP5MC1 TFB1M TTC27 EXOSC5 PSMD12 TUBA1A NHP2 FRG1 DHX29 NUS1
KRT81 PRDX5 SESN1 PGM1 GZMA LARS1 PCLAF CKS2 PALLD NAT10 BCCIP CTSC DDHD2 CCND1 FOXN2 LOC112694756 TRAM1 RPS27 SNUPN ARL5A SLC25A11 EIF4E CHRNB1 ITK HSPA8
ZDHHC24 GDE1 PTPN13 PRDX1 MTX2 SRSF8 COX10 CD59 NME4 TOR1AIP1 RIDA RPS23 UQCRH CHPT1 TGFBR2 GTF3C3 ATP5ME GSTP1 SLC30A9 ZWILCH SKAP2 SSR3 GEMIN6 SHCBP1 SDHD
NOC4L FGFBP1 SUZ12 NOP10 NOP16 NUP205 ITGB3BP QDPR ID3 PUM3 DNM1L SLC9B2 CENPA ISCU COMMD8 RBMX2 USO1 HSP90B1 SOAT1 GADD45GIP1 MRPL40 MTX1 ALDH9A1 CBR1 SLC25A3
EIF3J UNG PAQR3 HDAC1 TMED7 CLNS1A ERGIC2 NNT HEBP1 RPS3A ZMPSTE24 RPL30 RSAD1 TMSB10 RAB22A RPS19 DNAJC9 MRPL16 EXOSC8 CEP170 LOC124905557 RPLP0 ZNF134 ZNF281 RPL26L1
PALB2 LMAN1 RPL36A NARS2 CCT2 POPDC3 TPX2 AFG3L2 CHMP6 MTPAP NOP14 RABGGTB EVL NCBP2 SNRPG GOLGA7 TIMM10B MPZL1 FSTL1 ALDH18A1 LYPLA1 TPM4 LGALSL LIMA1 ALG6
ALG9 SLBP EXD2 ITGA6 GATB MCL1 KRT10 DCPH1 DTYMK PRMT1 MTREX RPL17-C18orf32 KIF23 ABCF3 EMC8 LAMTOR3 NIT2 MRPS30 DPM2 BICD2 PSME3 SCYL2 LEPROTL1 APPL2 EBAG9
GRB14 KLF10 BPNT2 LGALS3BP YWHAB DPM1 RAD23B MBNL2 TMEM184C ICE2 TCP1 DDX46 RWDD1 BAG2 ITGB6 ACTA2 TM7SF3 YTHDF2 CD151 POT1 TRA2B PNPO YAF2 NDUFA7 SCD
DCTN4 KANSL2 LDLR YARS1 NPY DLAT PSMB1 SEH1L SERPINE1 S100A3 NPR2 SKP1 PDSS1 PSMD5 HSD17B12 RPS21 TRAPPC4 MRS2 TMEM135 BMAL1 LIN7C SLC7A6 TWF1 MAP7 NEK2
LAMC2 PNO1 PA2G4 CDC25B NAA15 METTL18 CD164 TSLIG3A ARL6IP1 SUCLA2 POLR3G RACK1 PRKAG1 GFUS NT5C F2RL1 GART COPZ1 MST1R CD81 TSEN34 CMC2 DMAC2 IPO4 UBIAD1
MRPL34 MCM3 NOAZFP RAP1GDS1 HERPUD1 POP5 PIGO RALA SF3B5 SNX5 NDUFS1 CUTC PALS1 POLE3 VDAC3 SERINC1 MAPKAPK2 DUS1L SGPP1 TSR1 SNW1 NDFIP1 OSMR CD3D NCAPG2
SIRPG BDNF S100A10 RBM28 CALM2 BOLA2B RPS8 TSNAX WBP11 RPS13 RPL34 NME2 RPS15 UROS ELP5 RPL11 MAGT1 GRPEL1 BBIP1 AVPI1 PDCD10 FAM20B SUPT16H CNN2 NUP54
C1QB SMARCA5 PSMG2 EFNB2 EI24 OSGEPL1 PHACTR2 RPS10 ARL6IP5 MEX3C API5 KRT17 PSMD1 COPB1 UBE2G2 EMC7 FERMT2 COX5A RPL35 TAF9 DCTD THBS1 EZH2 CLN5 MED28
TIMM17A EIF3CL RPS4X GCSH TRIM28 RPP38 AVEN TCOF1 RPL13A RABGGTA ABHD10 PPP1R2 ERLIN1 TEX10 NIP7 GPR171 ERH IDI1 EXOC5 SF3A3 PIGF CD2 HNRNPDL ABCB7 COASY
ATP6V1A APEX1 CLINT1 ANAPC1 DHFR SEPTIN6 FBL MED21 NELFB RETREG1 SIVA1 SLTM EIF3K COX7B SPTBN1 ATP5MJ GPSM2 ORMDL2 CBX1 MRPS27 HSPA14 AKR1B10 RBM42 DKC1 SMAGP
PRPF18 DCBLD2 SNAI2 RPS26 PTPN12 PALM2AKAP2 IDE CHEK1 GOLT1B DBF4 RPL9 FASTKD1 MT1X AMFR CDK2 SOCS6 ANGPT1 PYROXD1 RWDD2B NELFCD SUV39H1 COMMD3-BMI1 TMED10 SEMA4D GNAQ
YRDC ENDOG CEP55 SNX2 RPL37 NME1 COL4A1 TXNDC5 CYP51A1 NDUFC1 MEMO1 CHCHD2 GOLM1 CLIC4 RXYLT1 RBMS1 THG1L JPT1 UBA3 CDA EPS8 ING3 MKRN2 PSMA7 GMPPB
PPIP5K2 BCAS4 MRPS17 YIF1A RNF114 ANO10 MRPS14 RPL32 NUP133 WASL HDGFL3 SELL UTP18 EIF1 MRFAP1L1 SOCS5 DCTN6 PTTG1 FARS2 ELOC POLR3K GMFB DOLK WAC RPS18
GAPDH DSE ZNF593 POLD4 BRIX1 SRSF2 ATP5F1A BIRC5 BOLA1 RPL41 ATP5F1B RPS11 MRPL33 CDK1 TGFBI TBCA OXLD1 C1GALT1 SKIC8 RSL24D1 SYNCRIP RPL28 CNPY2 MRPL18 PPIH
SHOC2 NPY1R RNF14 TMBIM4 SNRPC SNRPA RPL23A GNA13 MTRR LIPT1 DARS1 RHOA HAUS4 TTPAL CCNC STX17 RPLP2 NCAPG PSMB2 CLPX NCAPD3 ATP5IF1 LAS1L DDX1 PHLDA2

Set: CRCGN015_MCF10A_48H:J23
2,2',5,5'-tetrachlorobenzidine 33.66 um perturbation at 48 h in MCF10A (Carcinogenome)
